BRD-K40758391_cjd-pla-49-3_NCIH1694_6.0_h_40.0_um
Homo sapiens, Harmonizome dataset LINCS L1000 CMAP Signatures of Differentially Expressed Genes for Small Molecules

Set type: small molecule perturbation
Association: gene-small molecule associations by differential expression of gene following small molecule perturbation
Measurement: gene expression by L1000 assay

Increased expression (113):
SPRR2B EPCAM PDCD4 RBP4 SERPINB13 FKBP10 LAMP3 ADIRF TFF1 SLPI ITGB7 ABCC4 CLIC3 CPT1A HBB AREG PCP4 PCYOX1 VCAN CCND2 ASPH IGL DEFB1 ARFGEF1 CLDN4
CST7 STAT4 SCEL KRT19 PLAAT4 NTRK2 PLAU NID2 ZNF185 CA12 ZMAT3 TPD52L1 PHLDA1 SPINT2 OLR1 PTGES TXNIP NPR3 IRS1 THBS1 CEACAM6 1060P11.3 COL6A1 COL15A1 SH2D1A
TNFSF4 SOCS1 SRGN LY75 MALL TACSTD2 LTF POSTN MAF MET EGFL6 SIRT3 KDELR3 C2CD2 HLA-C RAB11FIP1 ELF3 CCL5 HES1 PHACTR2 IRF4 LCN2 NOTCH2 SPRR1A PRSS21
TRIM22 MYLK FGG CTSB LRRC15 TGFBR2 SAMD9 FMO1 SFRP4 CYP1B1 ERAP2 GSTM3 KRT15 BIRC3 CST6 SERPINB3 RBPMS AQP1 DSP TNFRSF11B CPD ADD3 S100P COL6A3 LOX
ENPP1 PLOD2 DKK1 SNAI2 CAVIN2 ATM PDGFC SAMSN1 KYNU ADGRE5 COL1A2 BACE2 CD24

Decreased expression (93):
AGPAT5, AIMP2, AKR7A2, APEX1, ATP5MJ, BCL6, BEX1, BMP2, C2CD5, CANT1, CDC20, CEBPB, CLTB, COPS7A, CRIP2, CROCCP2, CSRP2, DDX47, EEF1A2, EIF5, ENOPH1, ENPP2, FABP7, FBXO21, FRZB,
FSD1, FXYD6, G3BP1, HNRNPD, IGF2BP3, IRS2, JMJD6, KHDRBS3, KRAS, LMO2, LOC100129361, LONP1, MEIS2, MLF2, MRPS35, MS4A6A, MT1E, MT1F, MT1G, MT1H, MT1HL1, MT1X, MT2A, MTA1, MTF2,
NSG1, PCIF1, PGAM1, PID1, PIN1, PKD1P1, PLEKHA5, POLR1D, PPP2R3C, PROM1, PSPH, PTK2, PUF60, PWP1, PXDN, REG3A, RFC2, RGS4, RNF138, RNPS1, RPIA, RTN1, RTN2, SAMD4A, SCAND1,
SCG2, SCG3, SESN1, SPRY2, SPRY4, TDG, TIMM13, TIMM9, TOX, TRIM2, TSPAN4, TSPAN7, TUBB2A, VDAC1, WBP11, WDTC1, ZNF232, ZNF423
